# CPC006 EFO27 6H-chemistry 2804-10.0

Organism: Homo sapiens
Source: Enrichr library LINCS L1000 Chem Pert
Set type: genes differentially expressed after treatment with a drug or compound
Resource: https://clue.io/

Up-regulated or higher (195):
MAU2 AZGP1P1 NPBWR2 RAD50 ADH5 PMP22 ITGA5 HLF KCNK1 RARB MAP4K5 APMAP VWA7 PNLIPRP2 TRAPPC11 ADCY2 ARID1A ANXA2P2 CENPS BTF3P11 SPACA9 PLXNA1 KERA ANXA2P1 TMX1
MTERF3 CA12 TBC1D1 NPEPL1 LOC100499177 RAB11FIP2 PTK2B ARHGAP33 AKAP13 REG1CP PKLR ATP1A1 RREB1 MNAT1 AK2 COQ8A HBB RPL18 CILP SPPL2B PLXDC1 CCDC59 GOLGB1 DHRS12 EDEM3
DDX28 KBTBD2 HSPG2 ITGA6 BCL6 CD44 C11orf71 ATG9A MELK APOE SYNGR3 KIF5C WASHC3 ST3GAL6 ENTREP3 SPAG7 FPGS GPR22 MPIG6B NREP EP300 ZNF586 C5 CD81 DICER1
BTD IFNA2 CNNM3 GFAP PTPN13 GRID2 NAXD DNAJB4 DKK3 ADRA1A GRIK1 HSPH1 IGHM AP2S1 ISOC1 CLEC7A GREM2 BSPRY NR2F6 PPP1R14B EPS8 GULP1 CASP1 SLC26A1 PREPL
PHGDH LAP3 PLS1 PRCP TP53BP1 CCDC144A CLN5 ATP2B1 HAUS5 DNAI2 PMVK NOTCH1 RFPL2 HNRNPH2 OPRM1 DSG2 LARP1 ATP6V1E1 GNRHR CASP6 TRIM13 ASPH EPHA3 CA6 CIB2
HSP90B1 CASKIN2 CCL18 ETV2 RHOV NTRK2 APPBP2 UBE2C UBE3B COL1A1 CRB1 RPA1 CDHR1 HEMK1 SOX11 CA4 HLTF LAMB4 CDC14B CLN3 RMC1 REEP4 ITGB3 ERLIN1 DMPK
ALMS1 DERA QTGAL ASB4 AMT TGM2 LHX1 EN1 CCL25 GYG2 SLC30A10 BAP1 HADHA TMT1A COPZ2 ARHGAP35 PPID PKP3 ASRGL1 AMZ2 ANKRD12 PMPCA CFH PSG3 FN1
RFC5 CACNB1 CTRB2 DPF2 ATXN7L1 APEH HNF4G AQP1 EPOR HLA-DRA DDX60 CAPZA2 CCHCR1 CACNB2 SLC27A3 HDAC6 AURKA ASIC2 ARHGAP28 ESR1

Down-regulated or lower (61):
AGXT, APAF1, APC2, ARHGAP35, ARHGDIA, ARHGDIB, ARID5B, ARMC8, ASB1, ASS1, ATP2A3, CASP3, CCNB1, CD47, CDC16, CDK10, CEP57, CHD3, CHIC2, COPB2, COX7A2, COX7B, CYFIP2, CYP2A7P1, DAXX,
DEGS1, DNMT1, DSP, DYNLL1, ECEL1, EGFR, ELK4, FBLN2, FCER2, FGF18, FRMPD4, GREB1, HLA-DRA, HNRNPC, HTR3A, ID2, ID3, ID4, IL13RA1, IPO13, ITIH4, JMJD6, KEAP1, NOS2, OXCT1,
PAX8, PMAIP1, PTMA, RC3H2, RTN2, TOX, TRIM38, WSB1, ZSCAN12, ZSCAN16, ZZEF1
